TRIM
Homo sapiens, Harmonizome dataset LINCS L1000 CMAP Chemical Perturbation Consensus Signatures

Set type: small molecule perturbation
Association: gene-small molecule associations by differential expression of gene following small molecule perturbation
Measurement: gene expression by L1000 assay

Increased expression (221):
TMCO1, MRPL20, S100A13, TREM1, H2BC21, LHPP, STMN1, CAMKMT, DGKB, BNIP3, COX11, CRISP3, IAPP, UFSP2, LGALS8, PPIE, LYRM1, P4HA1, CHN2, CNKSR2, FAM204A, CASP9, EIPR1, E2F6, DNAJC8,
CERK, PMF1, RFPL1S, UROD, GPR6, THYN1, SLC25A4, NPY, GRK3, H2BC11, MEA1, LDLRAD4, NSL1, MSRB1, RAB13, FBXO7, PANK2, H2AC6, GLT8D1, SNU13, SLC15A2, PANK4, CILP, TRIP4, KARS1,
DUSP26, NFE2L2, NDRG3, PDSS2, SLC16A7, TRIT1, CCNB2, DGLUCY, GINS2, PFN2, SMCO4, POLR2G, H2BC12, RBX1, PSMA4, CRNKL1, VDAC3, C1orf50, MED8, SLC11A2, SAMM50, RABL3, PDS5B, EHD1, GYG1,
BCL2A1, PHF21A, CDS2, TRAPPC2L, RTF2, COCH, IPCEF1, PLA2G1B, KIAA0586, MPP1, CCL4, ARG2, ZWINT, CD68, C3AR1, AP3M2, OXSR1, PNLIP, ANKRD49, NSG2, NME7, MSL3, HMGCL, MED27, NUP88,
PFKFB3, LAMTOR3, AGA, UQCR10, PTPRA, ATP5MF, THADA, NTAN1, IGLL1, NACA2, PLOD2, KPTN, TMEM106C, GSTM3, STX8, SLC25A11, SLC26A4, ABHD10, PEX14, KATNBL1, IFT46, RPH3AL, CMC2, TMEM186, ARMCX6,
HSPA1A, CCDC81, CASP3, MCM5, FPR1, RAB1B, THRA, CNPPD1, TAX1BP3, BDH2, CLPS, MMUT, DRG1, C5orf15, SELENOW, SIDT2, MAP6D1, MOBP, RNF5, CMTR1, COA3, MUL1, OLFM4, TESPA1, SUCLG1,
ANKMY2, IDH3B, AQP2, ERLIN2, ZEB2, GALNT1, KLHDC4, POLR3B, SOCS5, CYTH1, VPS35L, LDB3, HTR2C, MBNL1, PPP3CB, PPP4R3B, ZBED2, RFPL2, APTX, WASF1, ATP6V0E1, ZNF813, DDHD2, DPY19L2P2, HADHB,
CSTF1, NAA50, RRAGD, ASCC1, CARD9, METTL22, BTN3A2, CENPT, NUP93, GPR85, ICMT, AGFG1, MYL6, PIN1, RRM2, OARD1, CD2, TRMT5, BTN3A1, LMO7, BMP2K, ATP5MJ, ZNF292, IFNG, IST1,
MOK, SLA, COX4I1, CCL8, GPN1, KIAA0319, MTCH1, RAG1, INTS3, PEF1, CISD1, DPM3, ENO1, MED20, MT1F, HPF1, NT5C2, SPACA1, VPS16, GZMK, SLC25A17

Decreased expression (263):
FEZ1, ZNF550, ITGA6, CDH5, HLCS, CALCRL, CRYBA4, ERBB3, PTPRZ1, CYP2J2, FBXW2, EPHB3, IARS1, XPOT, SIGLEC9, KANSL3, RBM39, PFKFB1, ITPRID2, TRIM22, TRAF4, FANCC, ATXN2L, TOMM20, ACSM1,
ADPRH, PCDHGA3, MIA, TRHR, SLC2A9, CHRNA9, RFX1, EMCN, CCDC102B, ALDH3B2, FRMD4A, PLXNB3, OVOL1, SLC6A14, ELAVL1, MYO1B, CSH1, DGKQ, ZNF665, ADCY6, LHX3, UFM1, GJC1, HACD3, MFNG,
RNF39, FNTB, RAPGEF1, ACVRL1, IFI44L, PML, SHC1, TACR3, SAMHD1, ZMAT3, IPO8, ARHGEF11, DOK3, EPAS1, PCDHGC3, KCNA2, GRPEL1, TMEM120B, P2RY4, TFCP2L1, TTPAL, UGGT2, ITGA7, URI1, ARSD,
HSPA9, CTNNA1, CHRM5, MGAT4B, FRMD8, ABR, ATP2C2, CRYBB3, ABCF2, HNRNPAB, VPS53, MATR3, PROSER1, PRRG3, RAB3D, AP2B1, LIMD1, GH1, TNFRSF10B, EPB41, APLP2, ZNF428, FKBP5, GPR173, TRPV4,
TRAK1, CANX, PIEZO2, CBL, CDSN, KITLG, ADAM15, CLDN17, DNAJC10, CTSD, TNPO1, MINDY2, ST8SIA2, GORASP2, SLC15A3, WDR91, YBX3, NPPC, CSNK1G1, FABP7, ANGPTL7, ABCA12, HDAC11, HIP1, SLC6A13,
SLC9A3, SPRY4, CACNA1E, STRN, ABCD1, HOXB1, SLC24A2, SRPX, MYO9B, TCP1, DOCK6, IFI44, RTCA, CPLANE2, TMEM259, CATSPERG, PTK6, KCTD12, HYAL4, SLC25A5, ABCB4, GCM1, BCL2L10, FGF22, CEBPG,
TNIK, DEFA6, KCNE1, CAPRIN1, GRK2, PFKFB4, DCAF10, SUPT20H, TAF4B, SLC17A4, FAM222B, MYC, PXN, OAS2, DDX51, DOC2B, AKT2, SET, EPN3, POSTN, NEDD9, ST8SIA4, POLM, RCAN3, DCLRE1C,
KMT5A, RCBTB1, SAMD4B, OR2H2, MPDZ, GRK4, ANGPT2, RNF4, MOCS3, PPP5C, KCNC1, COL11A2, TET3, ZC3H13, GJA5, SLC6A9, COL4A2, MARK2, HNRNPK, SPRY2, BLTP2, CHD1, PGLYRP4, CHRNA6, ERN1,
COBL, P4HB, DNASE1L2, GABBR2, IGFBP3, OSMR, TRAPPC10, RHOBTB3, FZD8, ZNF385D, PELI1, PRPF40A, PITPNA, FAM215A, ADAM11, ARHGEF15, BICD2, PADI3, PDZD2, MAP3K2, MGLL, RASA3, BTF3, PREX2, KRT9,
TEAD3, PARVA, HEY2, INPP5D, ST8SIA5, PDPR, GNA14, NOS2, GART, DNAAF8, SPTBN5, ERF, OTUB2, CRABP2, DNAJB5, NCR2, ALPL, PSPN, IFI27, SYBU, NFE2L1, SRSF1, TAF6L, EPHB1, HLA-DOA,
SHMT1, ABO, PEA15, PHKG1, CRHR2, MAPK8, GGT5, COL9A3, DNASE2, F2R, UGT2B28, PRPF31, CTTN
